Organism: Mus musculus
Source: Enrichr library RNAseq Automatic GEO Signatures Mouse
Set type: genes differentially expressed between conditions of a GEO RNA-seq study

Up-regulated or higher (250):
Parp14, Gbp2, Gzma, Pbk, E2f2, Jak3, Dio2, Ncapg2, Zc3h12d, Tyms, Plac8, Plekhb2, Nuf2, Cysltr2, Dna2, Snx9, Fancd2, Fam163b, Rad51ap1, Chaf1a, Gbp10, Rad54b, Lmnb1, Fen1, Pml,
Ncapg, Abcb1a, Ifit1bl1, Dhx58, Rnf19a, Farp1, Eea1, Sh3bgrl, Rrm2, Cdca8, Esco2, Mki67, Shcbp1, Tex15, Nampt, Eme1, Dtl, Gmnn, Dynll2, Mad2l1, Gbp4, Scart2, Arhgap11a, Tk1, Scpep1,
Pkp4, Tcf19, Chst11, Podnl1, Mcm5, Stmn1, Plscr1, Ccne2, Kif18b, Bcat1, Cst7, Rab19, Espl1, Kcnk5, Gbp3, Ociad2, E2f8, Ahcyl, Kntc1, Foxm1, Zbtb32, Knstrn, Hmgb2, Vsig10l, Esm1,
Klrb1f, Dlk2, Lag3, Nfkb2, Fhip1a, Stil, Nrp1, Gm43302, Gtse1, Kif2c, Asf1b, Vars1, Tacc3, Fasl, Hgsnat, Acot7, Ndc80, Mthfd2, Ccnf, Igtp, Synpo, Unc119b, Niban1, Rad51, Itgb1,
Nsd2, Cip2a, Ksr1, Nusap1, Cep55, Popdc2, Il12rb1, Ass1, Pgk1, Setbp1, Ifit1, Ppa1, Ly6a, Cenpe, Fbxw8, Rnf157, Chst2, Ezh2, Cdc25b, Selp, Ccr5, Gng2, Mcm6, Slamf7, Il10,
Map3k5, Irf4, Zdhhc2, Ifi27l2a, Nek2, Tpx2, Mcm3, Hip1, Slc22a15, Brca1, Csrp1, Phf19, Diaph3, Ccnb2, Sh2d1a, Zbp1, Lax1, Oas3, Cdc20, Phf11b, Klrk1, Ret, Kctd17, Cd22, Casp3,
Spo11, Gm13394, Cd82, Spock2, Melk, Pou6f1, Ncoa7, Cenpf, Incenp, Cdkn2c, Ttn, Irf7, Tfdp1, Cit, Cenpi, Gbp5, Bcl3, Iigp1, Plaat3, Top2a, Fignl1, Pdcd1, Ffar1, Endod1, Ly6e,
Ttc39c, Ybx3, Spdl1, Syce2, Aurkb, Rad54l, Psat1, Ifi206, Nccrp1, Uhrf1, Ctla2b, Gjb2, Cdc6, Pclaf, Ncaph, Pkdcc, Cdc45, Rgs12, Hrh4, Icos, Lig1, Pgam1, Mybl2, Neil3, Mcm10,
Gbp2b, Lpin2, Depdc1a, Tedc1, Kif22, Rpa2, Tfe3, Tiam1, Mcm7, Dhfr, Ms4a4c, Gpsm2, Gbp6, Ifit3, E2f1, Vmp1, Birc5, Smpdl3b, Mxd3, Cntln, Slc7a10, Bub1b, Gem, Plxnc1, Ctla2a,
Parp9, Vat1l, Ncapd2, Cenpp, Ccna2, Mis18bp1, Kif15, Gtf3c5, Ckap2l, Prim1, Sgo1, Clspn, Brip1, Exo1, Hmga1b, Ptpn13, Pkmyt1, Rtp4, Chek1, Rnf43, Kif4, Hells, Cdk1, Rab39b, Xdh

Down-regulated or lower (250):
Ildr1, Zscan26, Cdkn1b, Srpk2, Emp3, Atp1b3, Hsd11b1, Heatr5a, Vipr1, Col6a4, Lef1, Ddit4, Slc38a9, Gpr83, Dbp, Arhgap5, Jakmip1, Baz2b, Snapc3, St8sia1, Trim39, 2810021J22Rik, Znrf3, Cdc14b, Mtss1,
Foxp1, Stambpl1, Exd2, Auts2, Setd4, Rhoh, Tbc1d16, Tpcn1, Sf3b1, Masp2, Emc9, Nmt2, Gpd2, Ttc13, Prmt2ip, Dse, Lrrc8a, Slc25a27, Srpk1, Jag2, Calcrl, Kyat1, Ahnak, Selenop, Rasgrp2,
Neurl3, Acp5, Gm26992, Ntrk3, Fbxl4, Hps3, Lpar6, Cd55, Pag1, Sit1, Rab4a, Thy1, Sesn1, Fam117b, Man1c1, Galnt6, Czib, Tgfbr3, Slc17a9, Zdhhc17, Ampd1, Arhgef4, Zcchc7, Paqr7, Col20a1,
Dmtf1, Acsbg1, Tfap4, Atg14, Lancl1, Tecpr1, Golm1, Abhd15, Gtf2ird1, Xrra1, Metap1d, Art4, Prpf39, Qpct, Megf10, Map2k7, Ephx1, Pacs2, Rbm4b, Il6ra, Cbx7, Lrrc75b, Srsf12, Syne1, Ankrd55,
Rabac1, Fhip1b, Ikbkb, Hacl2, Cxcr6, Zfp827, U2af1l4, Flt3l, Igfbp4, Zfp280d, Atp1b1, Saraf, Carf, Filip1l, Sfi1, Kcnip2, Rexo5, Mcoln3, Tstd2, Colgalt1, Rtn4rl1, Ercc6, Gramd1a, Hcfc2, Ptk2,
Rnpc3, Fgd6, Eri2, Tex9, Retreg1, Nlrc3, Zfp974, Jarid2, Zfp7, S1pr1, Tmem59, Dusp2, Wnt5b, Ski, Rab11fip4, Lypd6b, Kdm5b, Hid1, Trmt13, Ramp1, Ifngr2, Aldh6a1, Oplah, Lhfpl3, Vsir,
Bbs9, Klhl9, Plekha6, Tmem87b, Usp28, Slc16a10, Lrif1, Slc12a7, Eng, H2-Ob, Tespa1, Zfp318, Dapk1, Fbxl3, Tent5a, Dipk1a, Srsf5, Rapgef4, Mlxip, Usp20, Spata6, Ggt5, Rcsd1, Samtor, Reck,
Eif4a2, Ar, Etv3, Adgre5, Zfp280c, Lcn4, Appl2, Mn1, Akap17b, Rnf167, Aoc2, Ythdf3, Rnf145, Slc49a4, Abca1, Bmf, Clk4, Aadacl2fm2, Rgs14, Plaur, Zfp317, Sun2, Scg5, Sgms1, Rcn3,
Rffl, Sgk3, Cdip1, Dusp6, Nle1, Sema4f, Per2, Itk, 2410002F23Rik, Adcy7, Arhgef18, Gm26587, Thra, Zfyve27, Cxxc5, Rgs11, Dph5, Dgke, Acer2, Piga, Afap1, Stk38, G430095P16Rik, Mccc1, Gucd1,
Man2a2, Maml3, Plce1, Igf1r, Ehd1, Tdrp, Septin8, Siah1a, Pik3c2b, Smad7, Zfp81, Eya2, Fgf2, Orai2, B4galt7, Adgrb2, Insr, Mfhas1, Arv1, Runx1, Zfp715, Ggt1, Adamts10, Gpr65, Xkrx

Set: Deep Balb Il-2-Ko Bulk GSE112540 1
Study: GSE112540
